K562 REGORAFENIB 10NM 24H
Homo sapiens, Enrichr library Sciplex Drug Perturbation Signatures 2025

Set type: genes differentially expressed after treatment with a drug or compound
Resource: https://jaspar.elixir.no/

Up-regulated or higher (498):
INSIG1, RARS1, SIMC1, PHF19, IPO9, SCLT1, TAF2, ACSS2, YIPF4, PSME3IP1, ETF1, SIPA1L1, SMU1, ANXA7, CYRIB, MRPL55, MAP3K2, CTSC, MRPS34, PKN2, CFDP1, ATP5MK, PGPEP1, RNF4, RCC2,
COX4I1, RRM1, NT5C3A, ZDHHC7, ARFGEF2, WDR73, MAP2K1, MPHOSPH10, NDUFB9, ZNF627, ADAMTS3, MAP4K3, ZNF100, CDK5RAP2, SNRNP200, BLTP2, CENPE, FBXL20, MICAL3, PPP5C, MCM7, ANK3, DNAJC8, BCL2L1, DNPEP,
PRKD2, MAML2, DNAJC6, HBE1, CDKL1, OXSR1, AIG1, ZNF562, RPL32, MAPKBP1, PDZD8, LCOR, COPS3, KARS1, HAX1, MCM9, PTPN12, AURKAIP1, HBG2, CAMK2G, CEP57L1, AFDN, ATP5F1B, POLR2B, HM13,
CYP20A1, HELZ, BAZ2B, HDAC2, MCFD2, SDHB, MAPK6, PSMD13, RPL3, NBAS, KCTD20, RAD51B, MTDH, RPL37, SMAD2, PCM1, YAF2, LRIG2, SPC25, ABCC4, TLK1, CALR, TFPI, COX8A, CNST,
DMXL1, MYADM, SUMO2, RBM3, VPS41, RNF157, ZEB2, KIF21A, NUCKS1, USP9X, NIN, RPS6, DDB1, VWDE, CNOT10, MIA3, TMED8, DNMT1, CNOT4, VKORC1L1, ACYP2, YES1, STXBP5, TMEM33, BRD4,
ALDH1A2, MED13L, RAD21, CDKAL1, UBE2R2, ACACA, SPRED1, PKP4, HADHA, PMPCA, ZNF33A, ELAPOR2, MRPL13, LDHA, ATG7, MGA, CPEB4, PPM1G, HBG1, SLC7A11, DLG5, GPATCH8, KIF13A, CAMTA1, TTF1,
CLNS1A, KAT6B, DENR, CAVIN1, HSD17B11, PPP1CC, POLD1, MAST2, LYN, PPFIA1, DBF4, RPL10A, AGAP3, PITHD1, HMGCS1, GULP1, HACD3, MRFAP1, HDLBP, XIAP, KPNA2, AMFR, GDNF, SLC35E2B, DPP8,
EIPR1, URB2, UBE2G2, TFRC, UBE2Q2, SLC25A37, KDELR2, TUBA1B, QPRT, USP49, SLC25A13, STAT5B, SMIM44, TANGO2, GNB1, PPM1B, H1-2, HEATR1, TCF20, TOP1, ATM, PFKP, MLLT10, LIN28B, ZNF518A,
AHI1, RMND5B, CCT4, FARS2, CDK5RAP1, AK8, DNM1L, HBZ, HBA2, NBR1, GCC2, SERBP1, ATXN2L, HSP90AB1, GCN1, SMG1, PGRMC1, MSL1, ERLIN1, CMSS1, ANAPC16, MICU1, ZNF106, KIF2C, SLC25A1,
TGFBR1, RNF145, THADA, KIF18B, EXOC6, PDSS1, FAM222B, NMT1, PKD1, ASAP1, NAPRT, PPP2R5A, EEF1D, ATXN2, NAPEPLD, SERPINA2, FOXJ3, EPS15L1, TMEM43, TMX4, NR1H2, ANAPC5, PPP6R2, TOMM20, DNAAF5,
RLF, PTK2B, DHX36, HMMR, HIBADH, SRBD1, HS3ST3A1, TMC6, AHCYL1, GPBP1L1, KLF3, FER, ARHGAP5, TFB1M, TPM3, SMARCC1, NUBPL, NCOA1, SNX27, SNX9, SPG7, SUMF2, ATP6V0A1, RPLP0, RBM6,
ITGB1, SETD2, ABCC1, MAPK8, DIAPH3, PPP1R10, RAB10, ROCK1, USP54, PWWP2A, GPATCH2L, MYO19, LONP1, CLSTN1, MRPS27, PA2G4, LAPTM4B, ARID1B, BLVRB, CA8, HNRNPC, MND1, ARL15, DENND6A, DKC1,
ABHD18, GAPVD1, AP1S2, HERC2, BAIAP2L1, MAN1A2, ZNF638, NFATC2IP, CBFB, IGF2BP1, TAF15, RNF138, ZC3H3, PSME4, PCDHB16, FNDC3B, STAU2, CENPP, HIC2, PTGES3, PRKCB, RBM17, PMEPA1, FAM168B, FHIT,
LOC112694756, HLTF, POLH, TRIM37, PCGF6, STRN, ARHGAP24, SSR3, GALNT1, FAM13A, PRC1, TTC3, MSI2, ANKRD28, CPAP, ENO1, ASPH, ARHGAP21, BICD1, PPIL2, HSDL2, CDK6, MRPL41, SGMS1, EIF3D,
CR1L, EIF5B, EIF3B, TTC1, RPS20, SETD1B, MRPL20, EPHB6, PIK3CB, STIL, OSBPL8, ZCCHC7, UBE2N, CD163L1, QRICH1, SF3B3, PRMT3, HMGB1, GLO1, TBCA, SP3, MAP1B, TSC22D2, GABRG3, CPNE7,
FANCL, NF1, GOLGA4, REV1, SF1, ANKS6, TANGO6, MYO9A, TNRC6C, UGGT2, CDC27, INTS10, ELP2, HUWE1, STAT3, EPAS1, ANGPT1, ASPM, TOP2A, FKBP5, RAB31, BCR, WDR44, ABI1, TAC4,
ST6GAL1, PHF20L1, WRN, CEP95, MACROD1, TPR, TMEM131L, IKZF1, METTL15, ELAVL1, RAD18, OLA1, ARID4B, SPIDR, CANX, DENND1B, COMMD10, ELOVL6, MYH10, ZRANB3, UTP4, ARHGAP11B, CD46, IPO7, CEP350,
EI24, RPS2, LARP1, STT3B, NFATC3, NCAM2, STX8, NSUN4, MAP4K4, TPI1, SEPTIN9, PHLPP1, ATP11B, UBA52, MON2, ZNF148, YEATS2, KCNH2, AHCTF1, PHACTR4, LAMB1, PRR11, ARHGAP4, SNRPD2, SMCHD1,
HMG20B, SOAT2, NR6A1, PLEKHB2, BCAP29, MOB3B, VPS72, SMIM8, KTN1, LTAP1, PUM2, ZGRF1, ENPP3, FLOT2, AHCYL2, HIP1, CHEK1, COQ4, TM9SF4, YWHAB, PARP1, EEF2K, DOT1L, PRRC2C, TBC1D10B,
CLEC2D, TASOR2, NFIA, XRN1, CHD6, NUP58, LRRC4B, KIAA0319L, BCLAF1, RNF216, CTDSPL2, PSMD14, SLC25A12, CDH12, NUMA1, GAB2, MCM6, ANKRD11, CDC42, AP2B1, IFT46, FBXO42, PARPBP

Down-regulated or lower (500):
AAK1, AARS1, ABCA7, ABCC5, ABCF1, ABHD12, ABO, ACAP2, ACBD6, ACD, ADNP, ADPGK, AFF1, AFF4, AFG2A, AFG3L2, AGAP1, AGL, AGO1, AGO3, AK1, AKAP8, AKAP9, AMBRA1, ANK1,
ANKRD13C, ANKRD17, ANKS1A, ANO10, ANO6, AP2M1, AP2S1, AQR, ARHGEF12, ARHGEF2, ARHGEF3, ARID1A, ARID3A, ARIH2, ARL13B, ARL8B, ATOSA, ATP2A2, ATP2C1, ATP5F1C, ATP6V0A2, ATP6V0B, ATP6V1E1, ATP9B, ATXN7,
B2M, BAZ1B, BCAT1, BLTP3A, BNIP3L, BPTF, BRAF, BTF3L4, CADM2, CALU, CAPZA2, CARD11, CARM1, CASP8, CASP8AP2, CATSPER2, CCAR1, CCDC57, CCDC91, CD2AP, CD44, CDC14A, CDC42BPA, CDC73, CDK13,
CDK19, CDK7, CDR2, CERS6, CFLAR, CHD1, CHPT1, CHST11, CLCN6, CLIP1, CLTC, CMIP, CNNM2, CNOT2, CNTNAP2, COG5, COMT, COP1, COX5A, CPED1, CRADD, CREBBP, CRKL, CRPPA, CTR9,
CTSD, CUX1, DBT, DCAF6, DCAKD, DCTN2, DCTN5, DDX10, DENND1A, DFFA, DGCR2, DLG1, DMD, DNAJC2, DNAJC21, DNM2, DOK7, DPY19L1, DROSHA, DSCAM, DTNBP1, DYNC1H1, E2F3, ECPAS, EGFL7,
EGLN1, EGLN3, EHMT1, EIF2B3, EIF4G1, EIF4G3, ELF2, ELOF1, ELOVL5, EML4, ENOSF1, EPB41, ERBIN, ERC1, ERI1, ESYT2, EVL, FAM13B, FAM168A, FAM193A, FASTKD1, FBXL13, FBXO28, FBXO34, FCHO2,
FDPS, FLNC, FN1, FNIP2, FOXO3, FUCA2, G3BP1, G3BP2, GABRE, GAPDH, GATAD2A, GDA, GFOD1, GFOD2, GGPS1, GLCCI1, GLMN, GMPS, GNPDA1, GOLPH3L, GPBP1, GPCPD1, GPD2, GRB2, GRIN2D,
H2AC6, HBS1L, HDAC1, HDAC8, HDGF, HEATR5B, HECTD1, HERC1, HERC4, HMGA1, HNRNPUL1, HOMER1, HP1BP3, HPCAL1, HSPA5, HSPA8, HSPA9, HYCC1, ICA1, IGF2BP3, IMMP1L, IQGAP1, IREB2, IST1, JARID2,
JMJD1C, KCNAB2, KDM1A, KDM3B, KDM4B, KHDC4, KIAA1958, KIF14, KIF2A, KLHDC10, KLHL22, KNL1, KPNA6, KRIT1, KRT8, LDLR, LMBR1, LMNB1, LNPK, LRBA, LRP12, LRRC41, LSG1, LUC7L, LYRM4,
MACC1, MADD, MAP3K4, MAP4, MAPK1, MARCHF3, MARCHF6, MARCHF8, MARF1, MARK3, MBOAT7, MCPH1, MCU, MCUR1, MECP2, MEF2C, METTL16, METTL8, MINDY2, MKLN1, MLXIP, MPZL1, MSMO1, MSN, MTCL2,
MTHFD1L, MYCBP2, MYH9, MYO16, MYO18B, MYO1D, MZT2A, MZT2B, NBEAL1, NCAPD3, NCOA3, NCOR1, NDE1, NDUFA10, NDUFAF2, NDUFV3, NEK1, NGLY1, NIBAN1, NIPA1, NKTR, NOC2L, NPC1, NPR2, NR2C2,
NRDC, NRF1, NSD2, NSRP1, NT5DC3, NUDC, NUP107, NUP214, OGA, OSBPL9, OTUD7B, P2RX1, P4HA1, P4HB, PAIP2, PARD3B, PBRM1, PCMT1, PCYOX1, PDIA3, PDIA6, PDXDC1, PHC3, PHF14, PHTF1,
PHYKPL, PI4KA, PIAS1, PIGU, PLIN4, PLOD1, PLOD3, POLR2E, PPARD, PPM1F, PPP1CA, PPP2R5C, PPP3CC, PPP4R3B, PRKCA, PRPF40A, PRR14L, PSMB2, PSMB7, PSMD1, PSPC1, PTGES2, PTH2R, PTK2, PTPRB,
PTPRS, PTRH2, PUM1, R3HDM2, RAB11A, RAB18, RAB3GAP1, RAB5A, RAB6A, RAB7A, RACK1, RANBP1, RANBP10, RAP1B, RAPGEF2, RC3H1, RC3H2, RELN, REPS1, RETREG3, RFWD3, RFX3, RHOBTB3, RICTOR, RIPOR3,
RNASE1, RNASE3, RO60, ROBO2, RPL12, RPL28, RPL34, RPL37A, RPS10, RPS11, RPS14, RPS19, RPS6KA5, RPS8, RPTOR, RSRC1, RTN3, RTN4, RUNX1, SAMD8, SCAF8, SCAI, SCARB1, SCFD1, SCG3,
SCN9A, SEC31A, SEL1L3, SERF2, SERP1, SF3A3, SFPQ, SH2B3, SHLD1, SIK3, SKAP2, SLC16A1, SLC20A2, SLC25A46, SLC30A9, SLC38A1, SLC39A11, SLC6A4, SLC6A6, SLC6A8, SLC9D1, SLTM, SMARCA2, SMARCA4, SMYD3,
SNAP29, SNRNP70, SNRPA, SON, SORCS1, SPG11, SPRED2, SQLE, SQSTM1, SREBF2, ST3GAL2, STAMBP, STAU1, STIM1, STIP1, STRN3, STX2, SUCLG2, SYNJ2, TAB2, TACC1, TAF4, TAOK1, TBC1D4, TBCK,
TBL1XR1, TCF3, TENT4B, TET1, TET3, TGOLN2, TIMM17A, TIMP1, TJP1, TMED10, TMEM116, TMEM120B, TMEM181, TMEM50B, TMEM87A, TNIK, TNRC18, TNRC6B, TOMM70, TOX4, TPM4, TRA2A, TRIM33, TRIM56, TTC7B,
TUBB, TUFM, TXLNA, TYW1B, UBA2, UBAP2, UBE2D2, UBE2D3, UBE2E1, UBE2H, UBE3C, UBL4A, UBR4, UBR5, UNK, URI1, USP15, USP32, UVRAG, VCL, VEGFA, VMP1, VTI1A, WARS1, WDR11,
WDR26, WDR27, WDR70, WNK1, WSB1, WWC2, WWOX, XKR3, XRCC2, XYLB, YARS2, ZC3HAV1, ZCCHC8, ZDHHC14, ZFAND3, ZFR, ZFYVE9, ZMYM2, ZMYND8, ZNF124, ZNF609, ZNF804A, ZNF804B, ZNF83, ZYG11A
